Increased/decreased UV light resistance in hTERT-RPE1, Ultraviolet Light (UV) 5.0 J/m2
Homo sapiens, BioGRID ORCS

KO of genes with a negative Z-score confers sensitivity to UV light, KO of genes with a positive Z-score confers resistance to UV light

Cells: hTERT-RPE1 (Retinal Pigment Epithelium Cell Line)
Setup: Radiation Exposure, 18 Days, Ultraviolet Light (UV) 5.0 J/m2
Phenotype: cell proliferation
Library: TKOv2 (CRISPRn, knockout, Cas9)
Format: Pool, positive and negative selection
Genes scored: 17361
Analysis: DrugZ
Hit criterion: Score.1 (Z-score) < -3.0 OR Score.1 (Z-score) > 6.0
Study: Olivieri M (2020), PMID 32649862

Hits (127):
- UVSSA (UV stimulated scaffold protein A): Z-score -18.3
- ERCC8 (ERCC excision repair 8, CSA ubiquitin ligase complex subunit): Z-score -16.4
- UBE2M (ubiquitin conjugating enzyme E2 M): Z-score -15.7
- GTF2H5 (general transcription factor IIH subunit 5): Z-score -14.3
- XPA (XPA, DNA damage recognition and repair factor): Z-score -12.4
- PDCD10 (programmed cell death 10): Z-score -12.1
- ERCC1 (ERCC excision repair 1, endonuclease non-catalytic subunit): Z-score -11.9
- POLH (DNA polymerase eta): Z-score -11
- WHR1 (winged helix repair factor 1): Z-score -10.7
- USP7 (ubiquitin specific peptidase 7): Z-score -9.14
- CAB39 (calcium binding protein 39): Z-score -8.79
- XPC (XPC complex subunit, DNA damage recognition and repair factor): Z-score -8.68
- NAE1 (NEDD8 activating enzyme E1 subunit 1): Z-score -8.48
- RFWD3 (ring finger and WD repeat domain 3): Z-score -8.03
- FRYL (FRY like transcription coactivator): Z-score -8.01
- UBA5 (ubiquitin like modifier activating enzyme 5): Z-score -7.08
- RIC1 (RIC1 partner of RAB6A GEF complex): Z-score -7.05
- REV3L (REV3 like, DNA directed polymerase zeta catalytic subunit): Z-score -6.86
- HUS1 (HUS1 checkpoint clamp component): Z-score -6.76
- AHR (aryl hydrocarbon receptor): Z-score -6.72
- GET3 (guided entry of tail-anchored proteins factor 3, ATPase): Z-score -6.6
- ELOF1 (elongation factor 1): Z-score -6.54
- ERCC4 (ERCC excision repair 4, endonuclease catalytic subunit): Z-score -6.47
- GET1 (guided entry of tail-anchored proteins factor 1): Z-score -6.4
- ERCC5 (ERCC excision repair 5, endonuclease): Z-score -6.29
- NAA30 (N-alpha-acetyltransferase 30, NatC catalytic subunit): Z-score -6.22
- FLCN (folliculin): Z-score -6.13
- NPC1 (NPC intracellular cholesterol transporter 1): Z-score -6
- RAD1 (RAD1 checkpoint DNA exonuclease): Z-score -5.81
- AUNIP (aurora kinase A and ninein interacting protein): Z-score -5.69
- DSCC1 (DNA replication and sister chromatid cohesion 1): Z-score -5.65
- BTAF1 (B-TFIID TATA-box binding protein associated factor 1): Z-score -5.63
- MAD2L2 (mitotic arrest deficient 2 like 2): Z-score -5.54
- HUWE1 (HECT, UBA and WWE domain containing E3 ubiquitin protein ligase 1): Z-score -5.5
- ARNT (aryl hydrocarbon receptor nuclear translocator): Z-score -5.23
- SMAD4 (SMAD family member 4): Z-score -5.12
- TAOK1 (TAO kinase 1): Z-score -4.97
- GTF2H4 (general transcription factor IIH subunit 4): Z-score -4.9
- CSNK1A1 (casein kinase 1 alpha 1): Z-score -4.88
- TRAIP (TRAF interacting protein): Z-score -4.87
- SMG7 (SMG7 nonsense mediated mRNA decay factor): Z-score -4.86
- ERCC2 (ERCC excision repair 2, TFIIH core complex helicase subunit): Z-score -4.73
- TMED10 (transmembrane p24 trafficking protein 10): Z-score -4.72
- CAND1 (cullin associated and neddylation dissociated 1): Z-score -4.65
- ROCK2 (Rho associated coiled-coil containing protein kinase 2): Z-score -4.63
- TXNDC17 (thioredoxin domain containing 17): Z-score -4.61
- PTPA (protein phosphatase 2 phosphatase activator): Z-score -4.56
- SLC25A28 (solute carrier family 25 member 28): Z-score -4.47
- CAPZB (capping actin protein of muscle Z-line subunit beta): Z-score -4.43
- KRIT1 (KRIT1 ankyrin repeat containing): Z-score -4.39
- VPS41 (VPS41 subunit of HOPS complex): Z-score -4.38
- GTF2H1 (general transcription factor IIH subunit 1): Z-score -4.38
- LAMTOR3 (late endosomal/lysosomal adaptor, MAPK and MTOR activator 3): Z-score -4.38
- TSC2 (TSC complex subunit 2): Z-score -4.31
- BARD1 (BRCA1 associated RING domain 1): Z-score -4.28
- PAWR (pro-apoptotic WT1 regulator): Z-score -4.21
- NAA35 (N-alpha-acetyltransferase 35, NatC auxiliary subunit): Z-score -4.11
- CENPC (centromere protein C): Z-score -4.11
- GET4 (guided entry of tail-anchored proteins factor 4): Z-score -4.1
- VPS16 (VPS16 core subunit of CORVET and HOPS complexes): Z-score -4.06
- GLMN (glomulin): Z-score -4.05
- SLC39A9 (solute carrier family 39 member 9): Z-score -3.99
- RRAGC (Ras related GTP binding C): Z-score -3.96
- ITGB1BP1 (integrin subunit beta 1 binding protein 1): Z-score -3.96
- PAXIP1 (PAX interacting protein 1): Z-score -3.96
- UFSP2 (UFM1 specific peptidase 2): Z-score -3.94
- CCM2 (CCM2 scaffold protein): Z-score -3.91
- CFAP20 (cilia and flagella associated protein 20): Z-score -3.89
- ANKRD49 (ankyrin repeat domain 49): Z-score -3.88
- BMPR2 (bone morphogenetic protein receptor type 2): Z-score -3.83
- ATP6V1D (ATPase H+ transporting V1 subunit D): Z-score -3.73
- LAMTOR2 (late endosomal/lysosomal adaptor, MAPK and MTOR activator 2): Z-score -3.72
- BMPR1A (bone morphogenetic protein receptor type 1A): Z-score -3.72
- PIGW (phosphatidylinositol glycan anchor biosynthesis class W): Z-score -3.72
- CHTF8 (chromosome transmission fidelity factor 8): Z-score -3.7
- VPS33A (VPS33A core subunit of CORVET and HOPS complexes): Z-score -3.65
- BRCA2 (BRCA2 DNA repair associated): Z-score -3.61
- UFC1 (ubiquitin-fold modifier conjugating enzyme 1): Z-score -3.61
- ITGB1 (integrin subunit beta 1): Z-score -3.61
- MAP2K7 (mitogen-activated protein kinase kinase 7): Z-score -3.59
- REV1 (REV1 DNA directed polymerase): Z-score -3.58
- RAD51C (RAD51 paralog C): Z-score -3.57
- TSC1 (TSC complex subunit 1): Z-score -3.57
- DPH1 (diphthamide biosynthesis 1): Z-score -3.56
- NBN (nibrin): Z-score -3.55
- PUF60 (poly(U) binding splicing factor 60): Z-score -3.54
- PKMYT1 (protein kinase, membrane associated tyrosine/threonine 1): Z-score -3.53
- FAM180A (family with sequence similarity 180 member A): Z-score -3.51
- RNASEH2B (ribonuclease H2 subunit B): Z-score -3.49
- CHAF1A (chromatin assembly factor 1 subunit A): Z-score -3.47
- UFM1 (ubiquitin fold modifier 1): Z-score -3.46
- BRD4 (bromodomain containing 4): Z-score -3.46
- LDLR (low density lipoprotein receptor): Z-score -3.46
- IFI30 (IFI30 lysosomal thiol reductase): Z-score -3.45
- RPL36 (ribosomal protein L36): Z-score -3.42
- GABPB1 (GA binding protein transcription factor subunit beta 1): Z-score -3.42
- ERCC6 (ERCC excision repair 6, chromatin remodeling factor): Z-score -3.41
- ENO1 (enolase 1): Z-score -3.39
- PUM1 (pumilio RNA binding family member 1): Z-score -3.38
- ECHS1 (enoyl-CoA hydratase, short chain 1): Z-score -3.36
- NUDT6 (nudix hydrolase 6): Z-score -3.36
- PSTK (phosphoseryl-tRNA kinase): Z-score -3.35
- CBFB (core-binding factor subunit beta): Z-score -3.31
- XRCC3 (X-ray repair cross complementing 3): Z-score -3.29
- DRAP1 (DR1 associated protein 1): Z-score -3.29
- ZWINT (ZW10 interacting kinetochore protein): Z-score -3.29
- TMED2 (transmembrane p24 trafficking protein 2): Z-score -3.28
- FNDC3B (fibronectin type III domain containing 3B): Z-score -3.28
- WDHD1 (WD repeat and HMG-box DNA binding protein 1): Z-score -3.27
- DDRGK1 (DDRGK domain containing 1): Z-score -3.27
- WDR26 (WD repeat domain 26): Z-score -3.26
- SELENOI (selenoprotein I): Z-score -3.25
- UBE2G1 (ubiquitin conjugating enzyme E2 G1): Z-score -3.25
- VPS39 (VPS39 subunit of HOPS complex): Z-score -3.23
- KIF4A (kinesin family member 4A): Z-score -3.19
- INTS10 (integrator complex subunit 10): Z-score -3.19
- PIH1D1 (PIH1 domain containing 1): Z-score -3.18
- HNRNPU (heterogeneous nuclear ribonucleoprotein U): Z-score -3.18
- ZNHIT3 (zinc finger HIT-type containing 3): Z-score -3.15
- MAU2 (MAU2 sister chromatid cohesion factor): Z-score -3.13
- UFL1 (UFM1 specific ligase 1): Z-score -3.11
- SACS (sacsin molecular chaperone): Z-score -3.07
- RAD18 (RAD18 E3 ubiquitin protein ligase): Z-score -3.06
- TMOD3 (tropomodulin 3): Z-score -3.05
- ARHGAP29 (Rho GTPase activating protein 29): Z-score -3.04
- EIPR1 (EARP complex and GARP complex interacting protein 1): Z-score -3.04
- SFSWAP (splicing factor SWAP): Z-score -3.03
